Organism: Homo sapiens
Source: Enrichr library LINCS L1000 Chem Pert
Set type: genes differentially expressed after treatment with a drug or compound
Resource: https://clue.io/

Up-regulated or higher (49):
ALCAM, SLC16A3, TOB1, SPTAN1, DKK1, VAMP8, IRX5, NAP1L1, CCL20, TSPYL5, HSPH1, PLK1, CKS2, STC1, KIF20A, HSP90AB1, HSPD1, CRABP1, P4HA1, PLAC8, HSPE1, MFAP5, NEDD4L, JMJD6, HSPA8,
HSPA1A, MYO1B, DEFA4, BAG3, P4HA2, FASTKD5, ENO1, ERO1A, AURKA, FGB, CXCL8, DUSP3, PAK4, USP7, IGFBP4, FLNB, SORL1, CCNB2, KPNA2, SPR, LTF, S100A10, DNAJB6, PGK1

Down-regulated or lower (47):
LRRC17, WNT5A, NREP, RNF128, GREM1, AMDHD2, ID4, ARL4C, GEM, GUSB, TMEM176B, ZFPM2, SCGB1D2, CEACAM5, PTN, VSNL1, GTPBP8, GPNMB, PRIM1, LIG1, MAP7, IFI16, MTCL1, MFAP4, CCNE2,
INPP4B, FOSL1, IGFBP5, NTRK2, MCM6, IGF1R, C2CD5, DDB2, KLF4, MANSC1, CDC45, LAMA3, SYT1, ETV1, SEL1L3, TIPARP, CEACAM6, TPR, FOSB, ALDH1A3, EPHB2, CHN2

Gene set: LJP005 HS578T 24H-radicicol-1.11
